CPC018 HT29 6H-pimozide-10.0
Homo sapiens, Enrichr library LINCS L1000 Chem Pert

Set type: genes differentially expressed after treatment with a drug or compound
Resource: https://clue.io/

Up-regulated or higher (15):
CEP104, CD81, ACTN2, APOE, ADH5, MBNL1, SMC1A, CALY, ABL1, EP300, CACNA1D, ERGIC3, ANKRD12, NOTCH1, ZNF839

Down-regulated or lower (12):
- AURKA (aurora kinase A)
- CHD8 (chromodomain helicase DNA binding protein 8)
- CRYZ (crystallin zeta)
- FGFR2 (fibroblast growth factor receptor 2)
- GATA3 (GATA binding protein 3)
- HERC6 (HECT and RLD domain containing E3 ubiquitin protein ligase family member 6)
- HUNK (hormonally up-regulated Neu-associated kinase)
- ITM2B (integral membrane protein 2B)
- KIF18B (kinesin family member 18B)
- LINC00652 (long independently transcribed non-coding RNA 652)
- PTPRK (protein tyrosine phosphatase receptor type K)
- TARBP1 (tRNA guanosine 2 -O-methyltransferase TARBP1)
